Gene list: LJP005 HEPG2 24H-enzastaurin-10
Species: Homo sapiens
Database: Enrichr library LINCS L1000 Chem Pert
Set type: genes differentially expressed after treatment with a drug or compound
Resource: https://clue.io/

Up-regulated or higher (39):
- ATP6V1D (ATPase H+ transporting V1 subunit D)
- DDIT4 (DNA damage inducible transcript 4)
- TM4SF1 (transmembrane 4 L six family member 1)
- BHLHE40 (basic helix-loop-helix family member e40)
- CEACAM5 (CEA cell adhesion molecule 5)
- ELOVL6 (ELOVL fatty acid elongase 6)
- TNPO1 (transportin 1)
- TUBB2B (tubulin beta 2B class IIb)
- MSMO1 (methylsterol monooxygenase 1)
- NFIB (nuclear factor I B)
- GCH1 (GTP cyclohydrolase 1)
- SQLE (squalene epoxidase)
- SCG5 (secretogranin V)
- DCUN1D4 (defective in cullin neddylation 1 domain containing 4)
- SLC38A1 (solute carrier family 38 member 1)
- GUCY1A1 (guanylate cyclase 1 soluble subunit alpha 1)
- NQO1 (NAD(P)H quinone dehydrogenase 1)
- CYTL1 (cytokine like 1)
- SCNN1A (sodium channel epithelial 1 subunit alpha)
- SELENOP (selenoprotein P)
- INSM1 (INSM transcriptional repressor 1)
- NEBL (nebulette)
- ASAH1 (N-acylsphingosine amidohydrolase 1)
- ACAT2 (acetyl-CoA acetyltransferase 2)
- PELI1 (pellino E3 ubiquitin protein ligase 1)
- CHI3L1 (chitinase 3 like 1)
- RABGGTB (Rab geranylgeranyltransferase subunit beta)
- HMGCS1 (3-hydroxy-3-methylglutaryl-CoA synthase 1)
- F3 (coagulation factor III, tissue factor)
- G0S2 (G0/G1 switch 2)
- HOPX (HOP homeobox)
- PRSS3 (serine protease 3)
- ME3 (malic enzyme 3)
- RRAGD (Ras related GTP binding D)
- LMO3 (LIM domain only 3)
- SERPINB5 (serpin family B member 5)
- RFTN1 (raftlin, lipid raft linker 1)
- ALDOC (aldolase, fructose-bisphosphate C)
- GRB10 (growth factor receptor bound protein 10)

Down-regulated or lower (37):
ABCG2, ABL1, AKAP7, ASRGL1, BEX1, C4BPA, CADM1, CAST, COL1A1, COL1A2, CSGALNACT1, CXCL12, CYBA, DKK1, E2F2, EFHD1, EIF5A, ERBB2, ERBB3, FZD7, GSTZ1, HBB, HERPUD1, IDO1, IGFBP7,
IRS2, KLHDC2, LUM, NTS, OSBPL10, S100A8, SFRP1, SLC2A10, SPINT2, STMN1, TLE1, TST
